# Mda-Mb-231-Lm2 Sudemycin D6 Sd6 GSE163411 1

Organism: Homo sapiens
Source: Enrichr library RNAseq Automatic GEO Signatures Human
Set type: genes differentially expressed between conditions of a GEO RNA-seq study

Up-regulated or higher (250):
ABCA2, ABCC3, ABTB1, AC234582.1, ADAM8, ADIRF, ADM, AGAP3, AHNAK2, ALDOC, ANGPTL4, ANKH, ANKZF1, ANO8, APOBEC3G, AQP1, ARRDC2, ASS1, ATP1A1, ATP9A, B4GALT5, BCAR3, BCKDHA, BHLHE40, BMERB1,
BMP1, BMP4, BNIP3, BSG, BST2, C1QTNF1, C1R, C3, C4A, CA9, CALCOCO1, CD151, CD74, CD9, CD99L2, CDCP1, CDH11, CFB, CLU, CMTM3, CNIH3, COL18A1, COL1A1, COL5A1, COL6A1,
COL6A2, COL6A3, COLGALT2, CPE, CRACR2B, CSF1, CST1, CST3, CST4, CTSA, CTSB, CTSD, CTSF, CXCL1, DDR1, DEPP1, DOP1B, DUSP6, DYRK1B, ECE1, ENO1, ENO2, ERRFI1, FADS2, FAM20C,
FAM89B, FBLIM1, FER1L4, FIBCD1, FN1, FZD8, GBP2, GOLGA7B, GPC1, GPRC5C, GRAMD1A, GRB10, GRINA, GRN, HCN2, HDAC5, HEG1, HLA-A, HLA-B, HLA-C, HLA-DPA1, HLA-DPB1, HLA-DRA, HLA-DRB1, HLA-E,
ICAM1, IER3, IFITM1, IFITM3, IGFBP7, IQSEC2, ITGA1, ITGA10, ITGB4, ITGB5, JUP, KCNN4, KDM4B, KDM6B, KLF6, L1CAM, LAMB2, LEFTY1, LGALS3BP, LGALS9, LGR6, LHPP, LRRC8A, LTBP3, LZTS2,
MAGED1, MAGED2, MAGED4, MAGED4B, MAGI1, MARCKSL1, MCF2L, MCRIP1, MEGF6, MFAP2, MGAT4B, MINDY1, MKNK2, MMP2, MOB3A, MUC1, MVP, MXD4, NARF, NATD1, NDRG1, NET1, NFKBIA, NIBAN2, NNMT,
NOG, NOTCH3, NOX5, NR2F1, P4HA2, PADI2, PADI4, PBXIP1, PCBP3, PFKFB3, PFKFB4, PFKL, PFKP, PGF, PGK1, PHC2, PKM, PLAAT4, PLAT, PLD3, PLXNA3, PLXNB1, PLXNB3, PLXND1, PMEPA1,
PMP22, PNPLA2, PNRC1, PODXL, POFUT4, PPFIA4, PPL, PRSS23, PSAP, PTTG1IP, PXDN, RALGDS, RHBDF2, RIN2, RIPK4, RP11-295K3.1, RTL8C, S100A16, S100A4, SAT1, SDC3, SEC14L2, SEMA4B, SERPINE2, SEZ6L2,
SFXN3, SH3BP2, SLC12A7, SLC16A3, SLC25A37, SLC27A1, SLC2A6, SLC43A2, SNED1, SNX33, SORCS2, SOX4, SPINT1, SPINT2, SPRY4, SQSTM1, ST3GAL5, ST6GAL1, STAT2, STX1A, SULT1A4, TAPBP, TBC1D2B, TBC1D8, TCN2,
TEAD2, TGFBI, TGFBR2, THSD4, TIMP1, TIMP3, TMEM132A, TMEM158, TNFRSF10D, TNFRSF21, TNIP1, TNXB, TRIM47, TSC22D1, TSPAN9, TUBA1A, TYMP, UBA7, VAT1, VSTM2L, YIPF3, YPEL3, ZDHHC9, ZSCAN18, ZSWIM8

Down-regulated or lower (250):
NCAPH, CLSPN, CCNB1, RANBP1, AHCY, DMBT1, PSRC1, WDR62, SHCBP1, PAICS, NOLC1, CDCA2, PSMC3, KIF2C, NSD2, PKMYT1, ALYREF, CALM3, SHMT2, TUBA1B, MSH2, NUSAP1, CDK1, ANP32E, ASF1B,
RANGAP1, MAD2L1, USP13, CDH4, KIFC1, ATP6V0E2, TUBB, KIF5B, NUP107, CDC45, GINS2, BUB1, HSPA9, DDX39A, ANLN, DUT, RRM1, HAUS8, C12orf75, HSPA4L, HSPD1, CDC6, ADCY3, SSRP1, CENPA,
UBE2S, HNRNPAB, TUBA1C, CDKN2C, SPC24, DHFR, PXMP2, POC1A, TYMS, USP1, ARL6IP1, RACGAP1, PHF19, MCAM, ARHGEF16, CDCA3, HIRIP3, LMNB2, XPOT, SIGMAR1, SRM, THOP1, MTHFD1, AURKB, SLC7A5,
LRR1, RUVBL2, PLAU, CKS2, MYH10, CCT5, MCM5, TFRC, FANCG, KIF23, EIF5A, HJURP, CDC25A, DNMT1, LMNB1, MKI67, CDCA7, UBE2C, REEP4, TROAP, GTSE1, PIMREG, CDCA8, CKAP2, H2AX,
ATP5MC1, INCENP, ADISSP, DLGAP5, NCAPD2, IFRD2, KIF22, KIF18B, NEURL1B, CSE1L, ATAD2, TIMM10, RNASEH2A, CEP55, CAD, SPAG5, CCDC34, C19orf48P, HMGN2, TJP2, KIF4A, C4orf46, ECT2, H2AZ2, CKAP5,
KIF20A, TEDC1, TRAP1, NDC1, HNRNPA2B1, CACYBP, LIG1, MELK, TACC3, LBR, E2F8, CCNA2, DEPDC1, BRI3BP, HNRNPD, RRM2, NIBAN1, RCCD1, CCNF, PLK1, EXOSC2, FUS, ANAPC15, AXL, IRAK1,
FANCI, TCOF1, FOXM1, CLN6, CIP2A, CCNB2, HMGB2, SLC7A11, CDCA5, PGAM5, C9orf40, TOMM40, TCF19, EBNA1BP2, CENPF, PRC1, CDKN3, H2AZ1, CENPE, NCAPG2, CTPS1, TPX2, MCM4, TMPO, KNL1,
ESPL1, GRK6, AP1M2, PFN1, EIF1AX, NCAPG, BIRC5, CAMK1, FKBP5, NEK2, CYP1A1, SAPCD2, ARHGAP11A, CIT, AURKA, UHRF1, SUV39H1, PBK, ZWINT, DTYMK, ITPK1, CHAF1A, MCM7, DNTTIP2, NME1,
SPDL1, SMC4, IQGAP3, DUSP1, KIF14, CDC20, VDAC3, KPNA2, SACK1D, SEMA7A, HSP90AA1, ADI1, MCM2, XPO1, FEN1, SRSF3, FOSL2, ANP32B, PARP1, CKS1B, APOBEC3B, PTPRF, PA2G4, NDC80, EZH2,
COL12A1, TIMELESS, SLC3A2, ODC1, TUBG1, KNSTRN, PCK2, MCM3, IL11, KIF11, SEPHS1, SORD, CYCS, DBF4B, TUBB4B, PSAT1, TOP2A, SDC1, TUBA4A, SMC1A, BUB1B, TK1, CENPM, SRSF1, FLNC

Study: GSE163411
